# ESR1 overexpression GSE51448 mcf7:342

Organism: Homo sapiens
Source: Enrichr library MCF7 Perturbations from GEO
Set type: genes differentially expressed in MCF7 cells after a perturbation
Resource: http://www.ncbi.nlm.nih.gov/geo/

Up-regulated or higher (321):
ABRAXAS1, ACLY, ACSL1, ACTG1, ACTN1, ACTR2, ADIRF, AHR, AIRE, ALDOA, ALKBH5, ALPP, AMY1C, ANP32B, AOC4P, APPBP2, ARL16, ARPC3, ARPC5, ARPC5L, ATIC, ATP1A1, ATP5F1B, ATP6AP1, ATP6V1E1,
ATP6V1F, BHLHE40, BLOC1S6, BLZF1, BMS1P1, C21orf58, C2orf69, CA12, CALM1, CALM2, CALM3, CALR, CARHSP1, CBX5, CCBE1, CCDC125, CCND1, CCND3, CCT2, CDAN1, CDC20, CDC37, CDR2L, CELSR2, CFAP418,
CFAP74, CFB, CHP1, CHRNA5, CIB1, CKB, CLDN7, CLIC1, CLIC3, COA8, COPA, COQ10B, CRABP2, CREB1, CST1, CTSD, CTXN1, CXXC5, DAPP1, DDX21, DDX51, DNAJA1, DNMT1, DPY30, DTWD2,
DUSP19, ECHS1, EDF1, EID2B, EIF2AK2, EIF3E, EIF4H, ERAP2, ERMP1, EXO5, F12, F2R, FADS1, FAM177A1, FAM25A, FAM3A, FARSB, FASN, FDFT1, FKBP14, FKTN, FMC1, FTH1P3, GABPB2, GADD45G,
GALK1, GCA, GLO1, GLRX5, GSTO1, H19, H2AZ1, H3-3B, H3P6, HDAC2, HELZ2, HERC5, HGS, HLA-A, HLA-B, HLA-E, HLA-H, HNRNPU, HSD17B7, HSP90B1, HSPA1A, HSPA1B, HSPA8, HSPB1, HSPH1,
HYPK, IER3, IFI27, IFI35, IFI44, IFI44L, IFI6, IFIT3, IGFBP4, IL17RB, IL18, IL20, IMP4, INIP, IRX3, ISG20, ITCH-IT1, ITPK1-AS1, JUP, KLHDC3, KRT19, LAIR1, LAMA5, LASP1, LDLR,
LDOC1, LEPROT, LGALS3BP, LINC01018, LMOD3, LOC100128288, LOC613037, LOC729603, LRRC37BP1, LRRFIP1, MAGT1, MBD4, MCM8, MCMDC2, MDH2, ME1, METAP2, METTL21A, MIGA1, MINDY1, MRPL22, MRPL34, MSH3, MTIF3, MUC1,
MYL12B, MYL6B, NCOR2, NDUFS3, NDUFS4, NDUFV2, NELFCD, NHERF1, NLRP8, NOL7, NOSIP, NPW, NUBPL, NUDT5, OCIAD1, P4HB, PABPC1, PAFAH1B3, PDCD4, PDE4C, PDXK, PGD, PITX1, PLCG1, PLIN3,
PNPT1, POM121C, PPA2, PPIG, PRC1, PRPSAP1, PRSS23, PSMA3, PSMB5, PSMC2, PTMA, PTPMT1, PTPRF, PTRH2, PTTG3P, QRFPR, RAB11A, RAMP2-AS1, RARS1, RASD1, RASSF7, RBX1, RHBDL2, RHOBTB3, RHOC,
RING1, RN7SL1, RNASEK, RNU1-1, RNVU1-18, ROMO1, RPL10A, RPL11, RPL13AP20, RPL13AP3, RPL27, RPL27A, RPL31, RPL35, RPL4, RPL7A, RPL7L1, RPN1, RPS10, RPS18, RPS3A, RTF2, S100A10, S100P, SAT1,
SCD, SDHAF2, SDHB, SEMA3E, SEPTIN9, SF3B2, SF3B4, SH3GLB2, SHCBP1, SHROOM4, SIVA1, SLC16A12, SLC25A1, SLC25A3, SLC25A51, SLC35E1, SLC38A2, SLC44A4, SLC71A3P, SLC75A1, SLC7A5, SNHG6, SPATS2, SPTLC1, SQSTM1,
SSU72, STARD10, STAT2, STUB1, TAP1, TBX2, TCAF1, TDP1, TFF1, TKT, TMBIM6, TMEM17, TMEM205, TOB1, TPM1, TRIM56, TUBA1B, TUBA3D, UNC5A, UPK3BL1, UQCRC1, USP18, USP49, USP7, UTP4,
VASN, WBP2, WDR83OS, WFS1, XAF1, XBP1, XPNPEP3, XRCC2, XTBD1, YBX3, YRDC, ZFYVE21, ZNF394, ZNF430, ZNF486, ZNF682, ZNF69, ZNF738, ZNF786, ZNF876P, ZNHIT1

Down-regulated or lower (279):
ATRAID, CEBPB, H4C3, RSL24D1, SNHG1, H1-10, CISD1, MTHFD2, RNA18S5, TMEM230, PSMD7, PTMS, IMPDH2, PPP1R35, BTG1, TMEM14B, NDUFA1, RPL5, EEF1A1, IRF9, RPLP0, MGP, TXNIP, HINT1, MT1A,
EPB41L4A-AS1, CEP15, COX7A2, SNORD13, NDUFA3, PCK2, MTDH, NEDD8, TOMM7, ESD, TMEM106C, ID2, SPCS1, SPTSSB, TMED10P1, TMEM258, TXNDC17, MAT2A, RPS27A, RPL39, MRPS24, EIF3K, NME3, BRD2, RIPK2,
BBX, RPS12, UQCRFS1, COX6A1, RPL8, MGST3, PFN1, CAMLG, RPS17, CHSY1, MTCH1, COX7C, CCDC59, NDUFA11, RPL21, RBM15, TACSTD2, SHMT2, SNRPG, ATP5F1E, JUN, PLD6, COX8A, ZFAS1, SRSF6,
SLC7A1, ACP1, SCARB2, XYLT2, SNAR-A1, YARS1, TUFM, RAB9A, FTL, SURF1, EEF2, TOP2A, TRIB3, DBNDD2, SHISA5, MRPL13, EEIG2, H4C14, DNASE2, ATP5MG, LAPTM4B, ASPM, THOC7, RNA28S5, PROM2,
RPS25, SLC35A1, NDUFB7, GTF3A, TRMT112, BCAP31, MDH1, KHDRBS1, KRT8, DDOST, SAE1, RPL12, GHITM, ZNF217, AARS1, RPS13, RPL13A, FBL, RPS9, TMSB10, SMIM7, HSP90AB1, CIART, H1-2, PRRT3,
RPL36AL, CMC2, REEP5, TYW2, CHLSN, MIF, SLIRP, PPM1D, MRPS18B, TGFB3, PHGDH, ENY2, HMGN1, RXYLT1, GARS1, ASNS, ZFAND2A, UQCRHL, HINT3, RPS8, SNHG8, MRPS21, UBB, H2BC12, RPL13AP6,
NUCKS1, RPL35A, NAXE, SLC16A3, SRSF4, RPS15A, RPSAP9, DDIT4, SNHG5, RPS4X, OGA, EMD, MRPL17, RPL23, CIRBP, TMED9, RPL9, SUN2, ASS1, UQCRQ, HNRNPA2B1, COX6B1, PCMT1, RPL18, ASCL2,
CHCHD2, BCYRN1, H1-0, RPS5, BTF3, HES4, CBX4, ID3, CIAO2A, CLNS1A, POGK, PRDX4, PRMT6, RCC2, CD151, BCL2L1, MYO5C, NME1, SGSH, CD81, SEC61B, IFITM3, CEBPG, RPS6KB1, HEBP1,
RPS26P11, MT2A, TMEM59, SELENOF, RPS16, PRDX1, RNU4-2, ZNF674, RPS28, SLC37A4, LRATD2, PSMC5, VDAC1, TCEAL4, PHB2, NDUFS5, DARS1, STC2, CGN, CDH1, PPP1R15A, HMGB2, ATP6AP2, S100A6, RPL26,
RNU6-1, ATP5PO, OSTC, CERS6, STT3A, UQCRBP1, BUD31, ARL6IP1, COX5A, IGSF3, SNORD104, TSPO, HSPA9, RPS24, CEBPD, RNU6-15P, PPP2CA, RPS2, TATDN1, YWHAZ, SERF2, GYG1, EFNA1, PPP1CC, ERP29,
RPL15, MARS1, PAM16, TOMM20, SPDEF, LTB, ATP5F1A, EMC3, EIF4A2, CFL1, CKMT1A, TMEM87A, COQ5, HILPDA, IFITM1, CDK2AP1, DAD1, RPS11, RPL41, MAL2, ALDH9A1, RPL24, COX5B, ENO1, NUCB1,
CKLF, TMBIM4, PFDN5, RPS3

Study: GSE51448
